Gene list: MCF7 DAPHNETIN 10UM 24H
Species: Homo sapiens
Database: Enrichr library Sciplex Drug Perturbation Signatures 2025
Set type: genes differentially expressed after treatment with a drug or compound
Resource: https://jaspar.elixir.no/

Up-regulated or higher (500):
KIF13A, ADISSP, SEMA3B, PAWR, RPL32, HERC4, PI4KA, MKI67, LNPEP, SOD2, PIP5K1A, KNL1, KRT80, KLHL42, ACTR2, RHEB, SH3D19, RPL11, CMIP, MTHFD1L, TSC2, HIF1A, CDK19, MAN2A1, PPP1CB,
LRRFIP1, PDLIM7, IFI6, TRAF3, SLC24A3, HPCAL1, GANAB, DTNB, ANKRD11, SET, CUEDC1, TOP2A, RPS17, ZMYND8, CTBP2, MED13L, TXNIP, LOC112694756, MTDH, TUBD1, HRNR, CD59, DSPP, MAP3K3, NFATC2,
STRN, KRT81, DDX50, PTPRF, TMED10, LIMS1, YWHAZ, MAP3K14, EIF2AK2, SRP72, XRN2, REV3L, ACTN1, FZD6, ASAP2, EZR, SYAP1, BRIP1, EEF2K, AP1B1, NARS2, POU2F1, ZKSCAN1, GNA13, RPL30,
RLF, VGLL4, ERRFI1, UBAP2, PARD6B, ANO10, PTPRE, KDM7A, RNFT1, RPS29, ZNF710, ETF1, EIF2AK3, NINJ1, HMMR, MYO9A, RPN2, PRRC2B, CDPF1, GPATCH2, H3-3B, DNAH14, HSP90B1, PRICKLE2, WIPF1,
KIAA0586, MAPK6, SCUBE2, TMC4, ITFG1, ARSG, APPBP2, PRKRIP1, THADA, RNF41, ARID1B, DDI2, RNF213, WASL, PUM1, NRIP1, FXYD3, CSDE1, BSG, NIBAN2, DENND1A, P4HB, CYP24A1, ARL15, RAB3D,
RUNX1, RPL37A, MGME1, MLXIP, NADK, RPS3, EMCN, HELZ, TMPRSS4, VMP1, OSBPL10, SOS1, CHMP1A, VCL, SLC25A25, ZNF609, RSL1D1, CERCAM, CRADD, MICU1, PLEC, RPS12, KRI1, GMPS, PCYOX1,
GPBP1, IQCN, ITGB1, EEIG1, NRP1, YY1AP1, XKR6, KIF3B, GTF3A, LY6E, CYP20A1, RDX, RNF168, EEF1A2, ABHD2, MDN1, IDS, BCAS1, RPL27A, UBA52, NMD3, BLM, RPL18, YIPF4, ZNF367,
ETFA, CEP15, NUP155, EEF2, SQSTM1, ZNF212, IFI27, ACOT9, CD81, MAP3K20, MYL6, MYH14, SOBP, COG7, RPS5, KCTD20, MORF4L1, NR4A3, CEP350, PSMD14, SULT2B1, ENOX2, COPG1, GABPB2, SERBP1,
COPG2, PABPC1, LMX1B, CTSB, CRKL, THSD4, ENTREP1, ADAM10, PCBD2, FBXL5, SFTPA2, TMSB10, PTBP3, RPRD1A, RPLP2, AURKA, RBM15, ZFHX3, SLC25A3, BRI3BP, CPA6, MAP4K3, RNF10, MCC, RPS21,
RNPS1, ZNF292, FRAS1, EXOC6B, KDM4B, NCOR2, EMP2, AGAP1, RPS27, ACSL3, CCND1, RAB2A, RPL36, MAP4, PLEKHA5, TFF1, TMEM238, HSF1, SPDEF, SMG1, ITM2B, KLF6, PRPF38B, PSPC1, SEC24B,
RPS9, ABHD17C, GLG1, POLK, FZR1, COL4A5, GGNBP2, HLA-E, RPS18, SERF2, WIPI2, CEACAM6, NUP133, ERBB3, MRPL13, MYH9, EAPP, RPS13, APRT, KYNU, MTSS1, MIDEAS, TUBB, DBT, HELZ2,
CHLSN, CLIC4, LITAF, FAF2, MACC1, IFITM3, MED4, SNW1, ATXN1, TACSTD2, SERINC5, ANKRD28, SLC6A14, PTPRJ, CNPY2, FAM193A, RPLP1, DNAJC3, SERPINE1, PATJ, ATP1A4, TEX14, LAMC1, SLC25A24, ITGB5,
PRC1, KPNB1, SSH1, DNAAF9, ARHGAP21, R3HDM2, DHRS2, TMBIM6, SFSWAP, CD9, PEDS1, ZNF518A, FOXK2, MYO1E, STT3B, PPP2R5A, NUMB, RPL14, CERS6, USP34, RNF115, YWHAG, RAP1B, HLA-A, PTPRG,
DEK, UBL4A, ZNF638, RPL36A, ZNF629, ZNF148, FOS, ICE2, DDX46, METRNL, VPS13B, BTN3A3, QKI, JMJD1C, ATP9A, ACTG1, SECISBP2, MAPKAPK2, ENOSF1, MARVELD2, FMN1, RBPJ, SLC9A2, GNPTAB, CLIP1,
CTSD, TRAP1, SULF2, ERC2, STAU1, LGALS3BP, IQGAP1, FNDC3B, TOPBP1, GSE1, HNRNPA2B1, SPTBN1, RPL28, CST3, LDLRAD4, DCLRE1C, TSPAN12, TPM4, LOC102724023, CLNS1A, MPP2, USP9X, SP100, RABGAP1L, VPS72,
FERMT2, NEK8, MLLT3, DSTN, IGF1R, AGR2, MAP3K7, CANT1, TTPAL, RPL27, FNBP4, SMARCA2, SASH1, SACK1B, PCBP2, MLEC, SPPL3, RPLP0, ATP5MF, BCL7C, RAD23A, TFRC, GOLGB1, RPL19, KDM5B,
RPS2, PTBP2, LARP4B, ABL1, SERPINA3, MYO1B, KPNA2, HIVEP3, RPL15, STOM, RPL13A, SYNGR2, PTTG1IP, SINHCAF, BBX, MDM2, KAZN, IER2, ELF2, IMMP2L, ZXDC, ABCA12, RPS23, OGA, FUS,
ZNRF1, ITGB4, TADA3, RAPGEF5, BUD23, MLPH, UEVLD, MDM4, ARL6IP1, RPL8, ITPK1, LDLR, PPP2R3A, NAV2, MRTFA, PWWP2A, SUMO2, FHIT, PARD3, RET, CDC25C, B4GALT1, ZCCHC8, GPC6, CHD1,
LMNB1, MDK, AXIN1, RBM47, GALNT11, SFXN1, ASPM, XRCC5, HOOK2, NEBL, DDX27, SLC4A7, KANSL1, PDZRN3, HOMER2, KDM3A, TBCD, CAPN8, ANAPC1, COBLL1, AFF4, SLC35D1, SQLE, NRF1, ITGA2,
RPL6, CYBA, COX5B, RERG, GALNT10, RALGAPB, UBE2H, EPHA4, ADNP, ADGRG6, PTPRK, FANCA, PXDN, NSD1, UBE2E1, BRWD1, TRIM37, PHC3, DSCAM, PRAG1, RALGPS2, NR4A1, PCED1B, STK24, ATP6AP1

Down-regulated or lower (499):
AAGAB ABL2 ABTB2 ACAP2 ACBD6 ADAMTS19 ADCY1 AFDN AFF1 AGGF1 AHI1 AKAP13 AKAP9 AKT2 ALCAM ALKBH5 ANK3 ANKFY1 ANKRD27 ANKS1B ANO6 AP2B1 APBB2 ARFGEF1 ARHGAP12
ARHGAP35 ARHGAP44 ARID1A ARID3A ARID5B ARMC8 ARRB1 ASAP1 ATAD2 ATIC ATP2B1 ATP6V0D1 ATP6V1F ATRX AVL9 BAZ2B BCAS3 BCAS4 BCL2L13 BCL9L BCR BDP1 BICDL1 BICRAL BLTP2
BMPR2 BRCA1 BRF1 BTAF1 BTBD7 BTBD9 BTRC BZW2 CA8 CADPS2 CALCR CALU CAMK1D CAPZB CBX5 CCDC125 CCDC6 CCNT1 CCSER1 CDC73 CDH18 CDK6 CDK8 CDV3 CDYL
CEP128 CERS2 CFAP44 CHD6 CHEK2 CHTF8 CLASP2 CLSTN2 CNKSR3 COA1 COG4 COP1 COQ10B COX6C COX7A2 COX8A CREBBP CRIM1 CSNK1A1 CTCF CTNND2 CUX1 CYFIP1 CYP1B1 DAAM1
DCAF10 DCTN4 DENND4C DENR DEPDC1B DHTKD1 DHX32 DIAPH2 DIDO1 DIP2B DIPK2A DLC1 DLG1 DNAJB12 DNAJB6 DNAJC11 DNM2 DNMBP DOCK1 DPY19L4 DRAM1 DRC8 DTD1 DUS1L DYNC1LI1
DYNC1LI2 EDF1 EFTUD2 EIF3B EIF3D EIF4G3 ELAPOR1 ELOF1 EPN2 ERBB4 ESR1 EVI5 EVL EWSR1 EXD3 EXOC4 EXT1 FAM110B FAM120B FANCD2 FBXL17 FBXO11 FBXO21 FGD4 FGF12
FKBP3 FKBP8 FNBP1 FNDC3A FOXO3 FOXP1 FRMD5 FRS2 FRYL FUT8 GALNT1 GAPVD1 GATA3 GFRA1 GIGYF2 GIPC1 GLUL GNA12 GNA14 GNAQ GNAS GOLGA4 GPATCH8 GPHN GPR137
GRB2 GRHL2 GTF2F2 GTF2I H2AC6 H4C3 HACD3 HADHA HDGF HECTD1 HECW2 HIVEP2 HM13 HNRNPAB HNRNPU HS3ST3A1 HSP90AA1 HSPA8 HSPH1 IDH2 IFT122 IPO9 IQCK ITPRID2 KAT6B
KATNIP KCNK6 KIF11 KIF2A KMT2A KMT2C KMT2E KPNA3 KRT18 KRT8 KTN1 LAMP2 LAPTM4A LARGE1 LATS2 LCORL LIMK2 LIN52 LLGL2 LMTK2 LRBA LRCH3 LRIF1 LRIG1 LRP1B
MACF1 MALRD1 MAML3 MAN1A2 MAN2C1 MANBA MAP2K4 MAP3K5 MAP4K4 MAP7 MAPK1IP1L MAPKAP1 MARK2 MARK3 MASTL MAZ MB21D2 MBD5 MCCC1 MCM3AP MED13 MED6 MGP MIS18BP1 MKLN1
MOB1A MON2 MPHOSPH8 MROH1 MSANTD2 MSRA MTG2 MTMR3 MYO5A MYO6 MYO9B N4BP2L2 NAA25 NACC1 NAP1L1 NAT8 NAV1 NBEA NBEAL1 NCAPG2 NCKAP1 NCOA3 NCOR1 NDUFAB1 NDUFB2
NDUFS1 NDUFV3 NECAB1 NF1 NFAT5 NHERF1 NPTN NQO1 NR6A1 NRAS NRBP1 NRCAM NRG3 NSD3 NUP107 NUP214 NUP58 PACS1 PARD3B PATZ1 PBX1 PBX3 PCBP3 PCDHB16 PCMT1
PCSK1N PDE8A PDIA4 PEAK1 PFN1 PHF19 PHF3 PHLPP2 PIAS1 PIK3CB PIP4K2A PITPNC1 PKD1 PLCB1 PLXDC2 PMEPA1 POLR1A POTEF PPFIA1 PPM1G PPP1R12A PPP2R1A PPP3CA PPP3CB PPP4R1
PPP4R3A PPP6C PREX1 PRKAG1 PRKAG2 PRKCE PRKDC PRRC2A PSMD1 PSMD6 PSPH PTGES2 PTK2 PTPN11 PTPN2 PUS7 RAB1A RAB1B RAB21 RAB22A RABEP1 RALA RANBP10 RAP1GDS1 RAPH1
RB1 RBM10 RBM4 RCOR1 RFX3 RHOBTB3 RILPL1 RMND1 RNF103-CHMP3 RNF111 RNF121 RPL23A RPL3 RPL4 RPS15A RPS6KB1 RPS7 RSF1 RSRP1 RTN4RL1 RUFY1 SAMD12 SAP130 SATB2 SCAMP2
SCD SDK1 SEMA3C SENP6 SERINC1 SETBP1 SETD3 SFPQ SHISA9 SHROOM3 SHTN1 SIPA1L1 SKA2 SLC19A1 SLC25A1 SLC35E1 SLC3A2 SLC44A1 SLC7A5 SLF2 SLTM SMAD3 SMARCC2 SMC1A SMG6
SMIM14 SMYD3 SNTB2 SNX24 SON SPAG9 SPATS2 SPINT2 SPIRE1 SRGAP1 SSR4 STARD10 STARD13 STIM1 STK38 STRBP STRN3 SUCLG2 SYCP2 SYTL2 TACC1 TAF2 TANC1 TBC1D8 TBC1D9
TCERG1 TCF12 TECPR2 TET2 THRB TM7SF2 TMCC1 TMEM132A TMEM167A TMEM181 TMEM223 TOB2 TOM1L2 TOP6BL TPST1 TRAFD1 TRAPPC9 TRIM33 TRIO TRIP12 TRIP4 TRPM7 TRPS1 TSEN54 TTC6
TTLL10 TUBB4B TUG1 TULP4 TXN2 UBAC2 UBB UBC UBE2D2 UBE2D3 UBE2K UBE4A UBE4B UBQLN1 UBR5 UBTF UBXN2A UIMC1 USP11 USP14 USP32 VAMP8 VSIG10 VTI1A VWA8
WDR7 WDR82 WWOX WWP1 WWP2 XPO4 XPO6 YTHDF2 YWHAB ZBTB11 ZC3H4 ZDHHC20 ZFAND3 ZHX2 ZMYM2 ZMYM4 ZMYM5 ZMYND11 ZNF217 ZNF280D ZNF431 ZNF721 ZNRF3 ZZZ3
